Salicylic acid_LS 180
Homo sapiens, Harmonizome dataset Tahoe Therapeutics Tahoe 100M Perturbation Atlas

Salicylic acid perturbation in LS 180 cell line (Tahoe Therapeutics)

Set type: drug perturbation
Association: gene-drug perturbation associations by differential expression of gene following drug perturbation
Measurement: gene expression by RNA-seq

Increased expression (100):
- FAT1 (FAT atypical cadherin 1)
- GAPDH (glyceraldehyde-3-phosphate dehydrogenase)
- LMO7 (LIM domain 7)
- SLC12A2 (solute carrier family 12 member 2)
- CEMIP (cell migration inducing hyaluronidase 1)
- SPTBN1 (spectrin beta, non-erythrocytic 1)
- HSPA5 (heat shock protein family A (Hsp70) member 5)
- MYO1E (myosin IE)
- EPS8 (EGFR pathway substrate 8, signaling adaptor)
- HSP90B1 (heat shock protein 90 beta family member 1)
- ITGA6 (integrin subunit alpha 6)
- MACF1 (microtubule actin crosslinking factor 1)
- RNF43 (ring finger protein 43)
- GAREM1 (GRB2 associated regulator of MAPK1 subtype 1)
- PRELID2 (PRELI domain containing 2)
- LDHA (lactate dehydrogenase A)
- VCL (vinculin)
- EREG (epiregulin)
- MED13 (mediator complex subunit 13)
- ATP2B1 (ATPase plasma membrane Ca2+ transporting 1)
- AREG (amphiregulin)
- UBE2H (ubiquitin conjugating enzyme E2 H)
- PDLIM5 (PDZ and LIM domain 5)
- EXT1 (exostosin glycosyltransferase 1)
- RBM39 (RNA binding motif protein 39)
- TXNIP (thioredoxin interacting protein)
- KLF5 (KLF transcription factor 5)
- ITPRID2 (ITPR interacting domain containing 2)
- PPP3CA (protein phosphatase 3 catalytic subunit alpha)
- STT3B (STT3 oligosaccharyltransferase complex catalytic subunit B)
- AFF1 (ALF transcription elongation factor 1)
- VMP1 (vacuole membrane protein 1)
- ASPH (aspartate beta-hydroxylase)
- EEF2 (eukaryotic translation elongation factor 2)
- CEMIP2 (cell migration inducing hyaluronidase 2)
- TNFRSF21 (TNF receptor superfamily member 21)
- LGR4 (leucine rich repeat containing G protein-coupled receptor 4)
- MYH9 (myosin heavy chain 9)
- MYO5B (myosin VB)
- CYP3A5 (cytochrome P450 family 3 subfamily A member 5)
- CADPS (calcium dependent secretion activator)
- SLC7A11 (solute carrier family 7 member 11)
- NAB1 (NGFI-A binding protein 1)
- CTNND1 (catenin delta 1)
- LRCH1 (leucine rich repeats and calponin homology domain containing 1)
- RNF145 (ring finger protein 145)
- TCF7L2 (transcription factor 7 like 2)
- MBNL1 (muscleblind like splicing regulator 1)
- AKAP13 (A-kinase anchoring protein 13)
- ANTXR2 (ANTXR cell adhesion molecule 2)
- ERRFI1 (ERBB receptor feedback inhibitor 1)
- NFAT5 (nuclear factor of activated T cells 5)
- MUC6 (mucin 6, oligomeric mucus/gel-forming (gene/pseudogene))
- CDH17 (cadherin 17)
- TBC1D8 (TBC1 domain family member 8)
- TIPARP (TCDD inducible poly(ADP-ribose) polymerase)
- ARHGAP26 (Rho GTPase activating protein 26)
- MDM2 (MDM2 proto-oncogene)
- CLCN3 (Cl-/H+ antiporter 3)
- HSP90AB1 (heat shock protein 90 alpha family class B member 1)
- SPTAN1 (spectrin alpha, non-erythrocytic 1)
- LURAP1L (leucine rich adaptor protein 1 like)
- USP9X (ubiquitin specific peptidase 9 X-linked)
- PDE10A (phosphodiesterase 10A)
- PKP2 (plakophilin 2)
- H1-0 (H1.0 linker histone)
- SPRED2 (sprouty related EVH1 domain containing 2)
- PDZD8 (PDZ domain containing 8)
- DSPP (dentin sialophosphoprotein)
- ECT2 (epithelial cell transforming 2)
- OGA (O-GlcNAcase)
- NCEH1 (neutral cholesterol ester hydrolase 1)
- NRXN3 (neurexin 3)
- ITPR2 (inositol 1,4,5-trisphosphate receptor type 2)
- FTH1 (ferritin heavy chain 1)
- PDIA4 (protein disulfide isomerase family A member 4)
- CTNNB1 (catenin beta 1)
- TGFBR3 (transforming growth factor beta receptor 3)
- KRT8 (keratin 8)
- TRIM2 (tripartite motif containing 2)
- USP53 (ubiquitin specific peptidase 53)
- DUSP4 (dual specificity phosphatase 4)
- WDR45B (WD repeat domain 45B)
- LRRC1 (leucine rich repeat containing 1)
- EPB41L2 (erythrocyte membrane protein band 4.1 like 2)
- CSNK1A1 (casein kinase 1 alpha 1)
- ITGA2 (integrin subunit alpha 2)
- FHIP1A (FHF complex subunit HOOK interacting protein 1A)
- HIVEP2 (HIVEP zinc finger 2)
- PRG2 (proteoglycan 2, pro eosinophil major basic protein)
- PUM1 (pumilio RNA binding family member 1)
- KMT2E (lysine methyltransferase 2E (inactive))
- MICAL2 (microtubule associated monooxygenase, calponin and LIM domain containing 2)
- CNOT1 (CCR4-NOT transcription complex subunit 1)
- ARHGAP42 (Rho GTPase activating protein 42)
- CD44 (CD44 molecule (IN blood group))
- PRAG1 (PEAK1 related, kinase-activating pseudokinase 1)
- CRIM1 (cysteine rich transmembrane BMP regulator 1)
- TGFBR2 (transforming growth factor beta receptor 2)
- APLP2 (amyloid beta precursor like protein 2)

Decreased expression (100):
NPSR1, TPT1, PTMA, ATP1B1, RPS6, TMSB10, AGAP1, NALF1, HSP90AA1, ALCAM, CD55, RPL35A, RPL34, MT2A, RPS8, CCSER1, MAML3, BTBD9, RPL26, S100A6, ZCCHC7, RPL9, GBE1, RPS12, SLC35F3,
BACE2, CALB1, RPL31, NFIA, MECOM, SBF2, TFF1, PARD3B, RPS27A, GOLGA4, ACTG1, RPS19, CDK13, CADPS2, MTHFD1L, HMGB1, GRIN2B, RPLP2, FAF1, CCDC91, RPL37A, SERPINE2, MAP4, BCAT1, IMMP2L,
RPS24, TAS2R14, EIF5B, RPLP1, EPB41, GCC2, ASCC3, DLGAP1, RPL13A, RPS6KA5, PHKB, RPL36, HNRNPU, P4HA1, RPS21, RAD51B, DLG1, DYM, KLK10, FHIT, PERP, UQCRB, RPS13, RPL37, ASH1L,
DIAPH2, ANO1, FOXP2, RPS3, ZBTB20, PCCA, REEP3, FRMD5, RPL11, TMEM165, PDE4D, FBXL17, FOXP1, RPS25, CAMKMT, FGD4, CHD9, COG5, TNRC6B, RRBP1, S100A9, RPS17, SORBS2, HMGA1, GNAS
